GSE227127 1 V 0 DICLOFENAC HUMAN
Homo sapiens, Enrichr library RummaGEO DrugPerturbations 2025

Study: GSE227127
Set type: genes differentially expressed after treatment with a drug or compound
Resource: https://rummageo.com/

Up-regulated or higher (374):
ZSCAN30, TMED7-TICAM2, ZNF202, ZEB2, CDPF1, HDAC6, NHSL1, BEST1, HHAT, SERPINI1, HERPUD1, PROCA1, ZNF585B, PPP1R15A, CTBS, ARRDC4, DOCK6, IARS1, BLACAT1, PLEKHA6, TUFT1, BEND7, MADCAM1, SPEF2, RAD17,
PNKD, STK4, ACVR1, ARHGEF2, THBS3, CDC42EP1, PCLO, TMEM63A, NIBAN1, JDP2, CREB3L4, OGFRL1, MFSD6, NEB, LRIF1, C19orf38, PLA2G4C, FCGBP, RFX3, SLC43A1, GARS1, LRRC8D, TM7SF3, KLF10, OVGP1,
CREBRF, ABCA4, ZNF251, ERMARD, FGG, ACAD11, SESN2, PBK, SOCS4, ARRDC3, CEP120, SLC1A4, SLC16A9, HSPA13, PCK2, MTHFD1L, TMEM268, TUBE1, ZDHHC1, IFRD1, ALG2, DDR2, ZNF274, TSC22D1, NBPF15,
THAP5, UPP1, INPP5D, TTC28, ZNF254, DUSP16, KCNG1, PVR, KLHL24, VSIR, TSPYL2, ANXA1, ARB2A, DDIT4, EFCAB7, PMAIP1, KRCC1, TK2, ACSF2, STX16, GDF15, DCAF5, TAF12, ZNF736, KLHDC7B,
ACAP2, TLCD1, NCOA7, BTG3, ZGRF1, FAM120AOS, PRKAB2, ANXA4, AKAP3, SCARB2, DNAH17, VPS8, NAV2, COMT, SLC6A9, RIMS2, EIF4EBP1, VGF, IDUA, KHDC4, SLC7A11, EIF5, MRAS, KCTD18, CSRNP3,
GPRC5C, CUL9, CCPG1, ADAMTS13, TMEM128, SLC38A1, PHYH, SLC16A6, ZNF10, EXTL2, MTHFD2, CFAP70, MDM2, RGMB, LMLN, NYNRIN, ACSS3, GOLGA6B, AFTPH, EIF4E3, SMIM14, FLNC, CAPN5, TP53I3, ICA1,
PHYKPL, CHAC1, PRKACB, CLIC4, VEGFA, BRSK1, ZNF420, SIRT5, WDR31, C10orf53, TNXB, XRCC2, ZNF84, HSPB8, ANKRD36, RXYLT1, ZNF117, CFAP20DC, DDIT3, SPATA18, TXNIP, PTPRM, ADAM29, ARNT2, BCAT1,
RAD50, TFPI, RNF150, KCTD13, SLC7A5, ANXA3, ZNF44, CLIP1, ELOVL3, ZBTB32, SLC3A2, ANKRD1, SENP6, USP44, VLDLR, ZNF189, L1CAM, ARHGEF10L, STON1, PTER, RELB, NPB, ANKRD11, ZNF268, AKNA,
NECTIN4, NBPF11, SEC63, LTBP3, DENND2A, ZNF721, RNF170, XPOT, USP40, KRT8, RENBP, SH3YL1, ATL3, C6orf120, ATF3, SLC43A2, PTPN3, ZFAND1, MDK, TIGD6, NLRP4, CTDSP2, MOSPD2, S100PBP, CREB3L1,
TNFRSF10B, PSAT1, LTA, LPIN1, ASPH, ARHGEF6, MOXD1, CDNF, INHBE, SH3KBP1, ETV5, MSH5, NGFR, CDK18, PTX3, UNC79, PABPC1L, MLLT11, MOSPD1, PHF24, ZSCAN18, AP3B2, HMOX1, SLC9A9, CEBPB,
STC2, SYCE2, SERPINF1, MYOF, CD72, THEM4, MMP2, SNX10, DOCK3, XBP1, FER, DNAH14, ANTXR2, C1D, ZFP30, HSPA6, RAB33B, ALDH1L2, ZDHHC4, DCT, XKR7, R3HDM2, ZNF674, ZNF532, AHNAK,
BBC3, FOSL1, DCLK2, PTPRH, CEBPG, SLC16A14, KLF11, KLHL3, ATP6V1E2, ZNF302, INSC, EGR1, DRC5, PPP3CA, BAZ2B, CCDC150, ZNF627, IL6R, DNAJB9, BCL3, CCDC90B, ASNS, ZNF14, SCAMP1, ASS1,
GRM6, STAT6, AGAP9, ZSCAN20, PPP2R2C, PLEKHH2, ULBP1, ZNF419, ITGAM, PLA1A, ATP6V0D2, VSIG2, KLLN, PLEKHH1, SDSL, EHBP1, TEX19, PRIMPOL, CCDC82, ERFE, TCEA1, TTLL7, RCOR3, STRA6, EFCAB9,
UFL1, RAPGEF3, FGF21, TRIB3, IDS, FBF1, ZFP62, FUT1, IFT80, CCDC50, ZBTB25, MKX, LPP, ACTA2, PLEKHG1, AQP7B, MORC4, TMEM116, KCTD19, GPCPD1, PHYHD1, ANK2, MDM4, YPEL5, CSGALNACT2,
GPNMB, FOXP2, NUPR1, LARP6, DUSP13A, EML2, SCARA5, GPR19, TTC39A, KCMF1, SHTN1, ZBTB43, ELF4, WIPF1, ATP8A1, RAB11FIP2, GABBR1, TRPM4, NPIPB5, ANKRD24, OPTN, GOLGA8B, OTOGL, HBEGF

Down-regulated or lower (1202):
RPUSD1, SRSF1, CCNQ, TSPYL1, ALG1, PYCR3, NELL2, MPLKIP, CMTM6, COMMD4, FKBP1A, MPV17L2, PRR5, COX8A, BYSL, EFHD2, TUBGCP2, NUP85, ALKBH7, NDUFA8, FOXRED2, ID3, TPST2, TM7SF2, RTEL1,
POLR1A, GPN3, NOB1, GPS1, CIAO1, P3H1, SOD2, EBNA1BP2, SLC25A11, DDX47, SLC25A4, NTMT1, XAB2, GCAT, TUBB, PRMT7, SHISA2, DDX54, AMMECR1, HMOX2, FSCN1, CBR1, PRELID1, WDR3, TCP1,
GMPPA, OGDH, XPO5, VDAC2, RTCB, RPAIN, GLDC, SNU13, TMEM141, EXOSC4, NOP56, PWP2, RRP1B, ARL6IP5, INO80C, CDC42SE1, EHD4, BCKDHA, MIDN, PTCD3, APEX1, CHCHD2, ATAD3B, NT5DC2, COTL1,
MAP2K2, AFG3L2, PIK3R3, PPP6R2, DDX49, MORF4L1, ACO2, RRP36, NCAPD3, ATP5F1B, TOMM22, FASTKD4, SSBP1, HADHB, ASIC1, FAHD1, PSMA2, TM9SF1, COPS7B, RBM15, PRPF31, CYB561D2, LDHA, MRPL54, KIF26B,
DYNC2I2, IGFLR1, NOL11, POLR1G, NCSTN, SH3BGRL3, ARHGDIA, HMBS, MRI1, BUB3, RRAGA, NSMF, PHKG2, AURKAIP1, LPCAT1, PRXL2B, GRN, BUB1B, EIF5AL1, DDTL, C8orf82, RUVBL2, COPS5, XRCC5, SRMS,
DLST, AKT2, PRDX1, NCOA5, CDK12, U2AF2, NAPSA, DESI2, TMEM109, RPL7L1, ADI1, SSBP4, LOC102724560, CERK, POLE3, FLOT2, DAD1, POLR2H, NUDT15, UBXN8, SFXN1, NOP16, KLHL23, TLE4, CSKMT,
DCAF11, PTOV1, FAHD2A, UTP6, RRM2, CCT6A, GRK6, PHF23, MOGAT1, HSBP1, TFAP4, NDUFS7, IARS2, NOLC1, EHD1, NKRF, PREB, SNRPA, CBX8, MAD2L1, DOLK, MRPL36, PLTP, PLS3, HEATR3,
UQCRC2, BOP1, PGAM5, NR2F1, IDH2, IGFBP5, CBX2, AKT1S1, ALDH1A2, ABCB7, PPARGC1B, STEAP3, CENPB, PSMC3, THOC6, CLPB, TBC1D22A, OGFOD2, PWP1, ITM2C, ARMC6, LCMT2, MRPL16, UBL7, MAP2K3,
AHCYL1, CD81, LRPAP1, FAM174C, POLR3K, MOGS, KIAA0930, WDR54, MCRIP2, RARS1, IPO4, NDUFB6, TUBA1A, ANKRD39, EXOSC5, TRUB2, CHAF1B, KBTBD6, SLC27A4, BZW2, H2AZ1, NAT8, DMAC2, CSK, HMGA2,
PHGDH, KCNQ2, MRPL37, OPA3, CENPI, LOC112694756, ERI3, C17orf58, B4GAT1, SLC18B1, TRIM13, TRAPPC2L, NTHL1, CTDNEP1, PCYT2, LRATD2, GNPDA1, WDR77, RASL11B, NUCKS1, ANAPC5, BANF1, ECI2, PFKM, RBMX,
COPB2, BCKDK, QARS1, CYB5D1, NAA15, NFS1, MRPS34, PXMP2, SDHA, VBP1, MAP2K6, GOT2, HSD17B4, ECHDC1, NAGLU, DDX18, POP5, PGK1, RRS1, PPIF, MRPS27, CCT3, TOMM40, CYB5A, PVALB,
NACC1, ETFA, RPL23A, ADRM1, TOMM70, CALM2, GMPS, MTFR1, HDLBP, NCS1, SLC19A1, PCBD1, RBBP4, ATXN7L2, TTC9C, METTL3, PTGES3, SLC2A8, CDCA8, TCF7, SAPCD2, BAZ1A, MRPL14, CS, PRMT5,
PES1, ARTN, COLEC12, CDC37, RGMA, PPA1, CNTNAP2, PSMB7, MAX, ULK3, PYGB, QPCTL, ENO1, IDH3G, CENPV, FOXD1, JUP, RPUSD4, PCLAF, PRR22, RNPEP, CDX2, ZMYM3, TALDO1, EIF4G1,
ESS2, HPS6, GLYCTK, PIMREG, PPP2R1A, PPM1J, ZNF276, DCUN1D5, DNA2, GATB, IGSF8, COG2, NOL6, SPAG5, ORC6, KHK, METTL2A, POLR1B, GRPEL1, EPHA7, EXOSC3, CSTF2, SLC25A1, SUPT16H, GABARAPL2,
CCT2, EPRS1, TXNDC17, CMTM7, SLC25A39, EXOG, LPCAT3, EMC8, WIPI2, USP5, APEH, ELAC2, PYDC1, HSP90AB1, PRPS1L1, TAF6L, PAFAH1B2, CALR, ABCF2, ASDURF, ARF1, SPC25, PSMB6, DDX20, GFM1,
VPS18, SLC2A1, GYS1, WNT5A, NME2, MRPS16, PNPT1, MECR, UTP18, RBBP7, MCUB, CENPM, TRIP13, PITRM1, LDLR, RANGRF, CDK5RAP1, ALDH4A1, TSTD1, CTNNB1, RNASEH1, ARMC7, CD59, TUBB2A, ALDH18A1,
PPIL2, TMED3, RNPS1, SACK1D, DUS3L, RABGGTA, HLX, MRTO4, EHD3, TMEM177, NMT1, TKT, NREP, NME3, GAPDH, WDR4, SFXN5, SRSF2, NPTX1, RAB1B, CYBA, SLC35G1, SEC61B, AP5S1, EIF3I,
PODXL2, AXIN2, TCOF1, TUBB3, AIFM1, SLC33A2, HIGD2A, POLR2C, THEM6, GTPBP3, ATP5F1D, TIMM17B, DHPS, NAA20, STX10, MCRS1, D2HGDH, PGM2, AHCY, DONSON, GATD3, SAE1, PPP4C, ISYNA1, ZNF579,
UNK, ADSL, SLIT2, PLCD3, ARL6IP1, SARS2, CCNA2, CRTAP, HNRNPL, STIP1, AGPAT2, MARCKSL1, SLC25A17, SUMO2, TYMS, HOXA11, BMP7, MTG2, TRIM28, G3BP1, SLC25A10, TRAF7, OAT, CDK1, CKB,
SKIC8, AAAS, MMS19, GGA1, CAPN1, ALDH1B1, EIF4A1, MYBBP1A, DNAJC30, PIF1, PEDS1, PNPLA2, MCAT, LARS2, RNF126, SNRPE, TLE1, EGLN3, ARF3, EDC4, OTUB1, NUDT8, PUF60, CYFIP1, HADHA,
RHOA, TMEM80, GANAB, MROH1, GTF3C1, TTLL12, CABLES1, L2HGDH, ECD, TRIM24, EEF2, PDK2, SLC25A5, SLC25A51, GTPBP1, PTRHD1, EFTUD2, PAICS, EI24, GFUS, NADSYN1, BCS1L, XRCC6, DPYSL4, GEMIN4,
RBM14-RBM4, MCM10, NONO, PGRMC1, MRPL34, GORASP1, RBM10, NSDHL, SLC25A3, DBI, NELFCD, DUS1L, TAF11, NAT10, HDDC2, DNAJA2, FANCI, C19orf25, NHP2, C1QBP, XTBD1, EIF2B4, CDCA3, HOXB9, CKAP5,
GEMIN7, VPS25, RBM3, DTX3, DDX5, MTARC1, ARRDC1, GRWD1, XKR8, COQ7, MAPKAPK3, SNN, NUTF2, TRIM62, PRDX3, TMEM102, COA3, UAP1, DHRS11, PATZ1, GHITM, UHRF1, SH3GL1, HNRNPF, GDE1,
PDHB, ASMTL, SS18L2, TIMM17A, MAF, BPNT1, UBE2C, SOX4, VCP, FZD9, SLC29A1, DHX37, UQCRC1, MRPS18A, ACAA1, RBM23, ATAD3A, CARS2, CD320, CDK5, HERC5, RABEP2, DEAF1, UCHL3, USP39,
CTSD, HAND1, DBN1, KDELR2, EIF4ENIF1, HOXC13, MRPS21, PRPF19, UCP2, ITGB1BP1, SLC61A1, GTF3C5, DRG2, NDUFS3, PDXP, HIF1AN, AAR2, IWS1, POLA2, RNF103-CHMP3, RFLNB, POLR3H, GPX3, AKAP1, GATA6,
GSR, GTF3C2, VPS53, ZNRD2, VPS72, CCAR2, ADAMTS15, HNRNPDL, CORO1B, SCARB1, CARHSP1, SNTA1, ARL16, MCM4, CYB5R3, CTBP1, WDR6, RPS5, IBA57, PROC, YIF1B, NIBAN2, SCAMP2, RNF216, MFN1,
STUB1, DSCC1, EEPD1, HOXA13, JPT1, DCAF13, PSMD2, TIMM44, PKM, PSMD6, PHB1, HLA-C, PUS1, SLC25A19, ACLY, TRAP1, DHX16, RDH13, APEX2, COMMD5, NR6A1, SMARCD1, TOMM34, TIMM8B, SRSF7,
EIF6, ARPC1B, NAXE, WRAP53, MSX1, PHC2, RIC8A, CTSF, MED28, DLX1, WDR1, CCDC71, EMC10, H2AX, ANXA11, NRIP3, UBA1, GDPGP1, SLC35B2, LY6E, CBX3, PSMA5, MEAF6, MRPL17, EIF1AX,
PPP2R1B, SPC24, EARS2, ZW10, ATXN7L3B, RNF138, CORO1C, MPDU1, FAM89B, ZCCHC17, SAMM50, BMP6, MCM7, HOXD13, VARS1, PRMT2IP, DLGAP5, CDC45, CHEK2, MLST8, TAF4, WDR91, TYW2, SPPL2A, ABTB3,
HNRNPK, CORO1A, SLC37A4, H3-3B, MCM5, RUVBL1, SEPTIN11, USB1, WDR18, SLC35A4, SDF4, PSME3, SNX12, MRPL4, NDUFS1, PSMD13, HOXC6, GINS1, CSE1L, POLD1, EIF1AD, TUBA1C, SRRM5, CCND1, KLF15,
KAT2A, OGFOD1, HAUS1, LANCL2, SLC25A15, AIF1L, CPT2, CHST12, PRPS2, TWF2, DNAJB1, CCT5, PMF1-BGLAP, VPS4A, UBA3, FADD, SLC1A1, ALAS1, CCDC86, ARHGEF26, ISOC1, HOXA10, HNRNPR, TUBA1B, NDUFA9,
KIF22, MED24, GTSE1, CENPX, TRA2A, PGAM4, PHB2, CSTF2T, PDCD6, ANAPC2, NUP88, RCC1L, PLEKHB2, RAB43, EMG1, ZIC2, PPP1CC, NCAPH, WDR82, ATP6AP1, MRPL35, TMEM223, ITPK1, H2AZ2, BAIAP2,
TRMT10C, COASY, TIMM13, NUDT11, RBM4, SORD, GEMIN5, DHX30, MSX2, RPS26, LYPD1, MCM6, DEXI, SF3B3, DHCR24, KIFC1, POLR1E, TSEN34, POLR2F, LAS1L, TRAPPC4, PRDX2, PPIB, MREG, ADH5,
KIF1C, DNAJA3, LRPPRC, MRPL12, AKR7A2, GPD1L, MRPL15, GLUL, FECH, CTSV, ABCF3, CA2, SUV39H1, UBQLN2, CADM4, SRSF6, GALNT18, EIF4A3, C8orf33, KIF2C, FBXW5, AP2M1, LYPLA2, PEBP1, LIX1L,
ANXA6, TPI1, SNRPB, TSEN54, GPATCH4, DDX56, UBC, DDB1, ATP5MC3, PSME1, DCTPP1, SHMT1, PLIN3, TUBB4B, KRTAP11-1, GCDH, PLAT, ATP5MC1, CNPY2, VDAC1, GTPBP8, ELAVL1, MRPL30, NIP7, HEXA,
GNPAT, TUFM, TRMU, COPE, ELP6, CHCHD6, HMGA1, TIMM22, MVB12A, UBR7, KPNA2, PRMT1, GPN2, MYOM2, PSMB5, CAPZA1, NAP1L4, RFC2, CITED2, SHQ1, TFDP1, SCO2, ALDH7A1, NXT1, OAZ1,
CD151, DDX19A, SIPA1, DNAAF5, SELENOF, PPP1R14B, CTSA, EGLN2, SOAT2, DTYMK, COA7, PEPD, SAMHD1, FHOD1, DDX1, ARPC4-TTLL3, APLP2, TRMT2A, LDHD, CCNI, HARS1, YBX1, RTL10, SZRD1, MTHFD1,
VDAC3, TMEM258, PARP1, CDK4, GCSH, STMN3, TTC5, SMU1, LRIG3, TOP2A, VTI1B, FMC1-LUC7L2, EXO1, DDX39B, PDZD2, PIK3R2, PSMA4, SPRTN, EYA3, PITPNB, SLC5A6, IFRD2, SLC25A2, FTSJ1, MRPL49,
MRPS2, DOLPP1, POLR2E, RRP7A, PTGES2, NIN, TRPC4AP, CTPS1, SELENOO, ATP1A4, SLC2A6, TRA2B, YWHAH, DHRS3, NSUN4, SRFBP1, MAT2A, ALDH6A1, NEU3, NASP, HSPA4, TSLIG3A, URM1, CCDC134, PEF1,
MRPL3, ARMC5, SLC38A12, IRS4, ECHS1, EMC6, KLHDC3, ERAL1, DHX9, SDHC, PLPPR2, NRXN3, YWHAQ, ISG20L2, HELLS, FDPS, ACADSB, SPRYD4, BORCS8, PCCB, BCR, HSPE1, PIGS, MRPS17, RNASEH2C,
CHDH, TUBB6, MLF2, AMOT, PINX1, ANAPC7, SCYL1, RPL3, ECSIT, CHMP1A, TK1, YARS2, IL17RA, KHSRP, SWSAP1, ASL, POLRMT, COCH, RBM4B, LIMD2, PSMB1, TPGS2, MSRB1, YWHAE, GYG1,
NSMCE4A, CCT4, IDH3A, POLR1D, WARS2, MTA2, FN3KRP, MRPL19, FAM90A11, PFKL, UCK1, CITED1, NRF1, NPPC, SRSF10, SNRNP25, MIIP, KARS1, SERINC2, PSMC5, SNAP47, CCNF, HDAC1, CPSF2, GNB2,
HAUS7, DDX23, AP2A1, COX5A, ENDOG, GPX1, NAGPA, AP1B1, ACTG1, PLK1, RCC1, JPT2, CDC25C, CDCA4, SRSF3, TLCD3A, FZR1, CYB5B, HOOK2, HSPA8, LAP3, GINS2, NOL12, MRPS7, KPNA6,
TRIM27, ACOT7, ISCA2, RAB14, CCNE2, TMEM52, UMPS, NARS2, PMPCB, HNRNPAB, ADD2, CYCS, UBL4A, STK25, PRDX4, BRK1, ING3, SIRT2, SRP72, MYCBP, ZNF668, RNPEPL1, SIX1, INCENP, ITPA,
SNRNP40, GET3, TRMT6, PINK1, CCNE1, PSMC6, GLB1L2, ZNF511, PPIA, TSPAN9, ESYT1, SRSF8, ZWINT, PAQR4, ATP5F1A, TOMM20, UNG, BAMBI, DPYSL5, GPRIN1, ARG2, PGBD5, PSMD3, CDK2, IVD,
RPSA, NUDT16L1, ATP6V1D, NDUFA10, AKR1B1, ACTR8, PDPN, SLC25A6, RHOB, TSFM, SEH1L, CCDC124, WNK2, NT5C3B, DNAJC9, LRFN1, RELT, PPP1R8, ADISSP, PGM1, PTPRA, ARFIP2, ACTN4, ZNF598, CCDC12,
MRPL41, USP19, PTBP1, METTL26, MDH1, PRKAR1B, RPP25L, PRPSAP1, MYC, ATP1A3, UQCRFS1, TDG, EIF3C, NUP188, BSG, RPEL1, FDX1, CDIPT, PMPCA, SYNGR2, APRT, RASSF7, NANOS1, MCCC2, SDHD,
IMPDH1, VKORC1, UBE2I, BCAT2, DGCR2, PSMD11, CHTOP, ACO1, DLAT, SP9, PPP5C, PTPN1, PPP1CA, CLPP, NHERF1, PFAS, GHDC, LETM1, FKBP4, SLC25A22, SLCO4A1, JAGN1, HSPA1B, TRIB1, SYNCRIP,
MTFP1, CIAPIN1
